Set: Up-regulated Genes In The Liver Of 10 Mon HD Q140 Mice Vs Q20 GSE78273
Species: Homo sapiens
Database: Enrichr library HDSigDB Human 2021
Study: GSE78273
Set type: gene signatures collected for Huntington's disease research
Resource: https://www.hdinhd.org/

Genes (42):
TNFRSF19 FAM180A WT1 MMP2 MMP23B HTRA3 ADAMTSL3 ADAMTSL2 DSG1 MIPOL1 EMP1 PDGFB SMOC2 TRIL ADAMTS2 PODN LOXL1 RBP1 DPT CCDC3 CD24 CAPN6 GPX3 DPEP1 SREBF1
METTL27 LTBP1 TNXA GALNT11 ESM1 ACKR3 TCF21 SLC1A5 PCSK9 DCLK2 FBLN5 OLFML3 ZNF618 COL1A1 TNXB WNT4 HTRA1
